Organism: Homo sapiens
Source: Enrichr library LINCS L1000 Chem Pert
Set type: genes differentially expressed after treatment with a drug or compound
Resource: https://clue.io/

Up-regulated or higher (87):
CRISPLD2 GREM1 LIMCH1 SPON1 CD163 GRIA2 CDKN1C TNC CAMK2N1 P4HA2 BMP2 PLIN2 ETS2 HIF1A ACKR3 YME1L1 CEMIP2 MAMLD1 LYZ NRCAM CEMIP GSTA4 MAN1A1 IMPA2 IFI6
TMEM47 ABHD6 TXNRD1 NLRP2 CCND1 MACF1 PLS1 TIPARP VDAC1 IGL LBH AHNAK2 CAV2 GSN CSRP2 PPARG CORO1A STXBP1 NMU MMD SCG5 TPD52L1 DUSP10 CDKN1A OXTR
CRYAB SLC1A1 HS3ST1 DHRS2 CXCL8 TUBA4A NAMPT HEY1 KRAS MTUS1 TYROBP AQP1 AKAP12 TSPAN13 LGMN S100A4 TFPI2 RUNX3 MAF CDC42 RBP1 LIF REEP1 NFIL3 IER5
PDLIM1 LAPTM5 LMCD1 NR4A2 MMP1 TIMP3 F2RL1 TMEM45A DSP G0S2 ADIRF SERPINB9

Down-regulated or lower (49):
ADI1, AKT1, ATF5, AZGP1, CEP15, CFB, CILP, COL4A5, CRELD2, CRIM1, CRYBG1, CST3, CXCL9, DST, ECPAS, EIF5, FCER1A, FGFR3, FST, FXYD3, GATA3, GLUL, H2AC6, H2BC8, HACD1,
HLA-DQA1, HLA-DQB1, ITGB1BP1, JADE2, KCNJ2, LRRC41, MELK, NOL3, PENK, RBM3, RRM2, RTP4, S100A10, SFRP1, SLC16A1, SLC5A6, SPAG7, TCF4, TJP2, TLK2, TMT1A, TNFSF10, TSPAN4, ZFP36L2

Gene set: LJP008 A375 24H-mocetinostat-0.37
